UBE2NL
Homo sapiens, CM4AI KOLF21J CRISPRi Gene Perturbation Atlas, Harmonizome

Up-regulated genes (242):
FGF9 GOLGA6A PAK2 CIMAP2 ABCD2 PRSS21 C2CD4D PHACTR2 ZMYND12 HBM TMEM272 OR13G1 SLC35G5 SLC39A5 NPHS1 HSDL1 CDKN2B GUCA1C MSN RCL1 SMPD3 SLC6A17 LURAP1L IL5RA ARL5C
BSND SMARCD2 INHA ZNF331 BMP5 TP53INP2 SEPTIN6 DDC PDIA2 TMEM176B JAML MPL CALML6 CIMIP2C KLHL18 PBOV1 KLF5 IL13RA1 CASP6 MAGED4 MUCL1 LANCL3 TENT5D PLAAT2 LMNTD2
LRRC46 AQP3 KLK4 CEACAM8 MYEOV IZUMO1 PTBP1 MRAP CACNG2 SLC36A3 GBA3 GC FAM9B NOX3 OLIG3 SPINT4 OASL MAG SFTA2 COPZ2 PTGES3 TMIGD1 PVRIG PMP2 RSAD2
MIA SLC7A9 CCT2 NTRK1 TMEM176A SMPX GLT1D1 RIBC2 CTXND2 FN3K OIT3 ZNF248 CYP4F12 PCDHB11 SLC22A16 OR5A1 TPCN1 CPB2 MAPK3 PPTC7 ZNF705D SERPINA11 NELL1 JUND RAPSN
MEIS2 LIPK TRIML1 NRL WASL C11orf16 PFKFB1 CPHXL2 SPMIP3 SLX1A SRARP GPBAR1 LIN54 BSPH1 MYO1G NCR3LG1 VTCN1 AQP1 TM4SF19 KRTAP10-4 FAM153A SLC4A1 RGP1 STX1B CCNB1
PTGER2 BTG4 SDR16C5 SMIM5 MAGEA2B TBC1D10C OR1A1 CD8B2 OR2T8 SIL1 NLRP10 DMP1 ZC2HC1B LYZ MROH2B C2CD4B PITX3 RP1 SF3B4 ST8SIA4 KISS1 MS4A4E BCR ADGB IRX1
GPD1 AKR7A3 IL33 RPEL1 EFCAB3 PARD6A ZNF80 RORC PI4K2A GSTT4 TMIGD3 GDNF R3HCC1L ARHGAP11A ZNF485 LRRTM1 ABCC12 XCL2 ADRB1 COL7A1 DOK7 LSM14A ISY1 ACTN4 CD6
PLGLB2 OR52A5 TPH1 SNAI3 ORM2 PRSS51 CEACAM20 CNTROB ARMC12 UPK3BL2 NPSR1 SAA1 PPBP LY6G6C ST6GALNAC2 HTR1E TMEM179 TM4SF1 PAGE2B RD3 CACNG3 TSPAN32 RHCE PSG8 SLC22A24
PJVK TLR3 REG1A APOBEC4 MEIOSIN FAM209B SEC14L5 DRAM1 GATA4 TRPV3 NANOGNB GCKR ANKDD1B DYNC1LI2 ADAMTSL5 CCN3 LMX1B TAF7L CHRD MMP13 ETNPPL CHTF18 PIWIL1 RTP4 SYCP2L
ZBTB44 KLHL35 FUT6 SLC25A41 DRC5 PLXNB3 ADHFE1 MCCD1 ACKR2 BCL3 KIAA1755 CMA1 SERPINA5 EFCAB9 CFAP54 FYB2 MAMDC4
